Hepatic Compounds Predicted Lifespan-Extending GSE131868 1
Mus musculus, Enrichr library RNAseq Automatic GEO Signatures Mouse

Study: GSE131868
Set type: genes differentially expressed between conditions of a GEO RNA-seq study

Up-regulated or higher (250):
1600014C10Rik 5730480H06Rik Abcg8 Abhd18 Abi2 AC132444.6 Acad11 Acadsb Ackr5 Acsm5 Add3 Adgrv1 Adora1 Adss1 Agmo AI464131 Akr1c14 Ank3 Aqp11 Arhgap31 Arhgef7 Armc9 Asb3 Atraid Azin1
B3galnt2 B4galt5 Bbox1 C1ra Ca8 Cacna1d Camk2g Camta1 Caps2 Casp6 Cbx4 Cd300lg Cd47 Cdip1 Cdk14 Cenpa Ces1g Cfap54 Clec14a Clec2d Clec4f Clic5 Cln3 Cmtr1 Cnppd1
Cnpy2 Col1a2 Creb1 Cyp2a5 Cyp2c50 Cyp2c54 Cyp2u1 Cyp4v3 Dennd4a Dgat2 Dnajc7 Dock8 Dpp10 Dpp4 Dpyd Dsg1c Eef2k Eif5a2 Elmo2 Elp4 Enox2 Enpep Etfdh Fam199x Fbxo21
Fbxo31 Fgfr2 Foxp2 Fzd8 Gemin8 Gfm2 Glrx2 Glt1d1 Gm14586 Gm15772 GM17535 Gm18451 GM21738 GM21962 Gm42857 Gm44715 Gnal Gpcpd1 Gpt2 Hamp Hemk1 Hhat Hint3 Hjurp Hsd3b3
Ido2 Idua Ift80 Igip Impa2 Inhbe Itga4 Elk1 Kcnn2 Kl Klf15 Klf2 Klhdc7a Klhl17 Klhl20 Limd2 Lin54 Lrba Lrrc3 Lrrc61 Mad2l1 Maf Mafg Man1c1 Meis1
Mme Mon1b Mon2 Mpeg1 Mpv17l Mrgbp Mrpl58 Mrps35 Msr1 Mthfd1 Mtif3 Mtx2 Nadk2 Nat8 Nat8f2 Nav1 Nbea Ndrg3 Ndufs1 Ndufs4 Ngly1 Nlrp6 Nme7 Npr2 Nr1h4
Nr1i3 Nrep Ntrk3 Nudt7 Oaf Ogfod3 Pah Papss2 Pbx1 Pccb Pdk1 Per3 Pex7 Pigp Pik3c2b Pikfyve Pkib Plbd1 Plbd2 Plekhb1 Polg2 Ppil2 Ppp2r5a Prkce Ptdss2
Ptpra Rab23 Rab8a Rabep2 Rac2 Rbfa Rgp1 Rgs12 Rmnd1 Rnf13 Rnf139 Rnf152 Sag Sdha Sec14l4 Sesn1 Shmt1 Sirt3 Sirt7 Slc10a1 Slc16a12 Slc20a2 Slc25a21 Slc2a2 Slc2a5
Slc38a3 Slc39a5 Slc7a2 Smad6 Smim1 Sos2 Sphk2 Srebf1 St6galnac2 St8sia4 Stradb Sulf2 Sult1b1 Syn3 Tagap1 Tbp Terf1 Tesk2 Tm9sf2 Tmem131l Tmem175 Tmem9 Tnfsf13 Toe1 Tomm40l
Traf5 Trim26 Tspan18 Tti2 Txndc16 Uevld Ugp2 Ulk2 Unc50 Upp2 Uvrag Vps33a Blm Vps50 Vwce Xrcc4 Ybey Yeats4 Zcchc24 Zfp113 Zfp446 Zfp457 Zfp68 Zfp787 Zfp874b

Down-regulated or lower (250):
A1cf, Mrpl21, Rrbp1, Psmb5, Cdipt, Sqstm1, Got2, Ppargc1a, Esf1, Cyp3a13, Mup13, Rbm45, Sgta, Rps6, Banf1, S100a10, Gjb1, Eno1b, Gsr, Pabpn1, L3mbtl2, Ptma, Nmt2, Irf2bpl, Ctsd,
Tuba1b, Septin11, Fau, Ccdc88a, Rnasek, Ggnbp1, Cct7, Mup18, Amd2, Rtf2, Cep290, Ap2s1, Snrpf, Eif5b, Psma6, Chchd3, Isoc1, Tcp1, Pgp, H2-M9, Zbtb16, Irgq, Shtn1, Smagp, Hgs,
Gstcd, Rif1, Panx1, Pcbp1, Tubb4b, Lamc2, Anxa2, Hbegf, Rrm2, Set, Ntan1, Rab10, Socs2, Rab11fip5, Yap1, Hopx, Stip1, Slc39a1, Gm28437, Mesd, Pgam1, Ist1, Abhd2, Lrrc8a, Sgtb,
Chpf2, Vars1, Vapa, Tpp2, Sema3e, Ctnna1, Mtrnr2l7, Gml, Pfn1, Entr1, Naa38, Tfe3, Wasf2, Hnrnpa1, Bag3, Zfp35, Clock, Zfp729b, Rraga, Dvl3, Psmd11, Cd99l2, Ccl2, Cast, Ywhaz,
Hspd1, Ttll7, Cfap157, Gm16867, Rad50, Fitm2, Mdfic, Tmem50a, Snx16, Wdr1, Ogfr, Hsp90ab1, Mien1, Tm4sf4, Dynll1, Nek9, Mrps18a, Mob3a, Metap1, Cnot9, Ppp1r10, Pcgf2, Fndc3a, Nol9, mt-Nd4l,
Ddx28, Phlda3, Rock2, Aldoa, Bcar1, Zc3hav1, Gm10146, Ccdc120, Nudcd1, Ppp2r1a, Nkap, Rap1b, Snw1, Tab2, Susd6, Ctsz, Hspb8, Tmem170b, Synrg, Tubb5, Smarcc1, Ssrp1, Gm10163, Nhlrc2, Praf2,
Nop56, Bag1, Ubqln1, Anxa5, B3gat3, Tle4, Smc2, Mtdh, Helb, Ddx3x, Ap4b1, Larp7, Cdk2ap2, Top1, Jpt1, Gaa, Phf3, Gsk3a, Phf5a, Nfil3, Mpp1, Snapc5, Eno1, Wnk1, Gbf1,
Reps2, Nolc1, Hdgf, Pxdc1, Map1s, Mbnl1, Pa2g4, Sfr1, Arf6, Fis1, Tuba1c, Dnajc2, Cebpz, Sack1h, Mphosph10, Gm10375, Dnajc9, Hsp90aa1, Itsn2, Ppm1g, Otub1, Spin1, Ralb, Polr2h, Adgrg2,
Emc8, Krt18, Chmp1a, Elovl3, Sec11c, Mbd1, Pcm1, Ccne1, Mfhas1, Hcfc1, Dgcr8, Ubxn4, Nfatc1, Vat1, Kat7, Sidt2, Tnfrsf23, Cep170, Kdelr2, Mrps21, Psmc5, Smurf1, Lad1, Krt20, Slc11a2, Rsph3a,
Nars1, Lrrc59, Ro60, Slc39a6, Smco4, Hspa5, Smarcc2, Zc3h18, Glcci1, Akt1s1, Tfrc, Dsp, Ppp1r8, Glg1, Eif3b, Gpatch4, Ap2b1, Rbm25, Cystm1, Hspa8, Plekhj1, Cdyl2, Aen, Tubb2a
